# CRCGN014_HEPG2_3H:E16

Organism: Homo sapiens
Source: Harmonizome dataset Carcinogenome Chemical Perturbation Carcinogenicity Signatures
Set type: small molecule perturbation
Association: gene-small molecule perturbation associations by differential expression of gene following small molecule perturbation
Measurement: gene expression by L1000 assay

prednisolone 39.6 um perturbation at 3 h in HEPG2 (Carcinogenome)

Increased expression (31):
- PPARG (peroxisome proliferator activated receptor gamma)
- GSTZ1 (glutathione S-transferase zeta 1)
- P4HTM (prolyl 4-hydroxylase, transmembrane)
- CCDC92 (coiled-coil domain containing 92)
- HERC6 (HECT and RLD domain containing E3 ubiquitin protein ligase family member 6)
- GPATCH8 (G-patch domain containing 8)
- EPHB2 (EPH receptor B2)
- NUDT9 (nudix hydrolase 9)
- SLC27A3 (solute carrier family 27 member 3)
- MAP7 (microtubule associated protein 7)
- ABCC5 (ATP binding cassette subfamily C member 5)
- UBE2L6 (ubiquitin conjugating enzyme E2 L6)
- PFKL (phosphofructokinase, liver type)
- CARMIL1 (capping protein regulator and myosin 1 linker 1)
- TGFBR2 (transforming growth factor beta receptor 2)
- PCDHB11 (protocadherin beta 11)
- PMM2 (phosphomannomutase 2)
- RRS1 (regulator of ribosome synthesis 1)
- BAMBI (BMP and activin membrane bound inhibitor)
- KCNK1 (potassium two pore domain channel subfamily K member 1)
- PRL (prolactin)
- NFKBIA (NFKB inhibitor alpha)
- PWP2 (PWP2 small subunit processome component)
- TIMP4 (TIMP metallopeptidase inhibitor 4)
- LONRF3 (LON peptidase N-terminal domain and ring finger 3)
- SLC25A46 (solute carrier family 25 member 46)
- GPHN (gephyrin)
- PACSIN3 (protein kinase C and casein kinase substrate in neurons 3)
- GATD3 (glutamine amidotransferase class 1 domain containing 3)
- KRT4 (keratin 4)
- MLH3 (mutL homolog 3)

Decreased expression (14):
- IARS2 (isoleucyl-tRNA synthetase 2, mitochondrial)
- CDC20 (cell division cycle 20)
- SLC25A13 (solute carrier family 25 member 13)
- ZNF586 (zinc finger protein 586)
- DNAJA3 (DnaJ heat shock protein family (Hsp40) member A3)
- CNDP2 (carnosine dipeptidase 2)
- PPP2R3C (protein phosphatase 2 regulatory subunit B''gamma)
- TXNDC9 (thioredoxin domain containing 9)
- DNTTIP2 (deoxynucleotidyltransferase terminal interacting protein 2)
- GNAS (GNAS complex locus)
- OXA1L (OXA1L mitochondrial inner membrane insertase)
- DCK (deoxycytidine kinase)
- SLC7A5 (solute carrier family 7 member 5)
- MAPK13 (mitogen-activated protein kinase 13)
